Organism: Mus musculus
Source: Enrichr library Gene Perturbations from GEO
Set type: genes differentially expressed after knockdown, knockout, mutation or overexpression of the named gene
Resource: http://www.ncbi.nlm.nih.gov/geo/

Up-regulated or higher (334):
Enkur, Mapre3, Evx1, Cd86, C81600, 4833418N02Rik, Adamtsl4, Clec11a, Inafm2, Iglc2, Sgcb, Inka1, Ift43, Crmp1, Cdc42ep4, Wnt5b, Gpr15, 9330151L19Rik, 5430410E06Rik, 4933407O12Rik, 1110035H17Rik, Dhrs13, Gm9828, H2-Ob, Lonrf3,
D930028M14Rik, Trim36, Morrbid, Ube2e3, Septin8, Pgpep1l, Mthfs, Penk, Atp6v1g2, Iqcg, Dusp8, Tspan3, Kif9, Stard10, Gjb2, Lonrf1, Mul1, C80120, Cfap418, Cphx1, P2ry1, Prg2, Iba57, Dhrs3, Tef,
9430029E18Rik, Ralgds, Wfikkn2, Gm5617, 5430414B19Rik, Ccdc157, Nfya, Cebpa, Adgrb2, Usp2, Chrne, Mzb1, Slc25a24, Cyb561, Cldn12, AA675344, Iffo2, Chic2, Syde2, Dync2i2, Cfap36, Kctd11, Gng3, A630072M18Rik, Hsf4,
Stx11, Bank1, Krt10, 2010109K09Rik, Mmp10, Dynlt5, Cimip5, Dtx4, LOC106740, Igsf8, 4930486L24Rik, Zfp619, Gm10785, 4930447K03Rik, Tcp11, B930059L03Rik, Gm20346, 2610019N06Rik, Perp, 1700100M05Rik, 4933431K14Rik, Jdp2, Glis1, D18Ertd289e, Fxyd4,
C9orf72, D16Ertd6e, Themis2, Vwa7, Capn11, Mterf3, Saxo6, Dusp16, Tgfb3, Gprc5a, Lztfl1, Cabcoco1, Tmem231, Fcgr2b, Cystm1, Spry1, Kiz, Zeb1os1, Brme1, Galnt9, Relb, Fndc3b, Plat, Nhsl2, 2810416G20Rik,
4933439C10Rik, 4930474N09Rik, Spag4, Htra4, 1700080G18Rik, 1700085D22Rik, Ppt2, Mcub, 5830409B07Rik, Frey1, Zfyve28, Nr1d1, Ctse, 2310047K21Rik, Snrnp25, Ndnf, Trav12d-3, Lysmd2, E430022K19Rik, 2010300F17Rik, 4930506C21Rik, Klra5, Msl3l2, Tsc22d1, Mkrn1,
Irs2, 1110032F04Rik, D130037M23Rik, 9330179D12Rik, Rasgef1b, LTO1, 2900076A07Rik, Lrrc27, Zfp784, Ahr, Slc9a2, Muc1, Cripto, Cyp51, Tmbim1, Tmem107, Capn3, Ldhal6b, G530011O06Rik, Adh1, Acsl3, Fosl2, A530021J07Rik, Cdh1, Pltp,
Ca11, Hamp, Ctxn1, Arhgap33, Tubb2b, Tmem191, Serp2, Nr1d2, Kif3a, Man1c1, Morn2, Endov, Ocel1, Zfp748, Ifi44, Mical2, Gp1ba, Iglc3, Flvcr1, D8Wsu26e, Cysltr2, Crybb2, Sele, Syde1, Cep170b,
Cep104, Poglut3, Lag3, Trim16, 2310047D07Rik, Igkv5-39, 1810055G02Rik, Sft2d3, Arrdc3, Gm17586, Snord89, Ighg3, 5730521K06Rik, Efnb2, 5830458C19Rik, Dyrk3, 2410022M11Rik, Gm19569, Pfn2, Ccsap, Xbp1, Gm5112, BC038331, Igh-VJ558, 1700064N11Rik,
Ccdc126, Lekr1, 2310015A10Rik, B330016D10Rik, 4732490B19Rik, 4732491K20Rik, Spaca9, Sema4c, Slc22a21, Ppfia3, Gorab, Nenf, Fgfbp3, Eid2, Ptprv, LOC102633824, Rap1gap2, Tmem17, Slpi, BB031773, Nxt2, Ighg2b, Rasgef1a, Dusp28, Oasl2,
P2rx7, Slc35f5, Pwwp4a, Wdr31, Gm17597, C79122, P2ry14, Soat2, Oas2, Olig3, Carhsp1, Tubb3, A930012O16Rik, Paqr3, Sgms1, A930035D04Rik, Polq, Hsd11b2, Nebl, C80256, Cnga1, Fam221a, Ehhadh, Ahi1, Kbtbd7,
Magee1, 3830612M24, Rpgr, Rell1, GM20066, Lrrc23, 4930465M20Rik, 2810459M11Rik, Igkv12-46, Slc39a4, Gm16489, Rhod, Ift122, 3300002P09Rik, Tubb2a, 5830416I19Rik, B130052P14Rik, Irak2, Zfp119b, Tppp, Tox2, Gm6146, Foxq1, 8430428J23Rik, Utp14b,
Rab27b, Optc, Ggt7, 1300002E11Rik, Irf6, AI662501, Stag3, Ampd1, Cdc40, Fndc10, Mxra8, Tacstd2, Ift70b, Rabl2, A930024E05Rik, LOC100505066, Ankdd1b, E130215H24Rik, Bbs1, Mlf1, Comp, Ppil6, Eif2ak3, Ramp3, Smim3,
Ift81, Gm10643, Thbs3, Katnal1, Spo11, Tmem216, Hey1, Prss30, Ccp110

Down-regulated or lower (266):
1110020C17Rik 1500002I01Rik 1500002K03Rik 1600022D10Rik 1700019M22Rik 1700025H01Rik 1700054K19Rik 1700066C05Rik 1700091H14Rik 1700095A21Rik 1700097M23Rik 2210418O10Rik 2600014E21Rik 2610312I10Rik 2810408B13Rik 2810427A07Rik 3100002H09Rik 3110038A09Rik 3110049I03Rik 3110053B16Rik 4833444G19Rik 4922502B01Rik 4930429D17Rik 4930519N06Rik 4930532J02Rik
4930542D17Rik 4930555F03Rik 4930557J02Rik 4930588G05Rik 4931408D14Rik 4933405D12Rik 4933406C10Rik 4933406J10Rik 4933427J07Rik 4933433M23Rik 4933438A12Rik 5031426D15Rik 5330427O13Rik 5430427G11Rik 6030422H21Rik 6230424C14Rik 6330549D23Rik 6720475J19Rik 8430426J06Rik 9230108I15Rik 9330159M07Rik A130009I22Rik A230091C14Rik A330049N07Rik A430091L06Rik
A530064N14Rik AA414903 AA416453 Abra Adamts19 Ahsp AI596198 AI839979 Ak7 Akap1 Alg6 Alox12e Alox15 Apol11b Art4 AU015858 AU042410 AU044157 B130021B11Rik B430316J06Rik B430319H21Rik B930042K01Rik Barhl2 BC002189 BC005705
BC026600 BC040756 Bcl2 Bcl6b Bex4 Btg2 C030009O12Rik C130015C19 C6 C77405 C79246 C79607 C80068 C80143 C80171 C80360 C87926 Ca1 Ca12 Ccdc88a Ccn1 Ccn6 Ccna1 Cd81 Cdca7
Cdca7l Ces2g Cldn16 Cldnd2 Cmya5 Cyb5r1 Cyp2c65 Cyp2s1 D030028M11Rik D030063E12 D12Ertd123e D15Ertd50e D2Ertd173e D2Ertd501e D7Ertd481e D7Ertd558e D8Ertd28e Dcbld2 Dennd2b Diaph3 Dmrt1 Dmrta1 Drc1 Dync2h1 E330037M01Rik
Edaradd Edn2 Esm1 Fam216b Fgf2 Flrt1 Foxa2 G0s2 Gad1os Ggcx Gm10409 Gm10776 Gm11266 Gm11783 Gm12758 Gm13238 Gm14419 Gm14632 Gm17767 Gm1971 GM19831 GM19888 Gm4117 Gm4787 Gm6556
Gm6756 GM7844 Gm94 Gpr174 Gprin3 Gpx8 Grik1 Gstm5 Gzma Havcr2 Hba-a1 Hbb-b1 Higd1b Hmga2 Hoxc8 Hpse Hspb1 Ifitm1 Ifitm2 Igkv6-25 Itga1 Kcna4 Kcnk15 Kcnk6 Kctd21
Klk5 Klk8 Klra18 Klre1 Krtap21-1 Kyat3 Lad1 Lancl3 Lix1 Lmod2 Lmod3 LOC100048743 LOC100503456 LOC100504612 LOC269472 LOC624295 Lpar6 Ly6a Lyst Mansc1 Mela Mixl1 Mmp3 Mro Ms4a3
Mt2 Mup10 Naalad2 Nanog Neb Nlrp9a Npas2 Nudt5 Obox3 Paqr9 Pdpn Pisd-ps3 Platr30 Plek2 Plekha6 Pls1 Ppm1j Ppp1r10 Pramel26 Pramel38 Prl3d2 Pros1 Prp2 Psrc1 Ptgdr
Rbm20 Zfp36 Rnpep Rtp3 S100a7l2 S100a8 S100a9 Scgn Serpinb1a Serpinc1 Serpine2 Sh2d1b1 Slc10a1 Slc23a4 Slc25a13 Slc5a3 Slfn4 Spin2c Styk1 Sult2a8 Tafa3 Tdrd5 Tmem132a Tmem163 Tmprss13
Tnf Trgv3 Trgv4 Trim72 Ttk Tulp2 Tyrobp Ugp2 Usp17la Vmn1r51 Vmn2r26 Vmn2r84 Wasf1 Xlr3b Zfp160 Zfp937

Set: Ppp2r2d KD mouse GSE53388 sample 2291
Study: GSE53388
